# BCB000040

Organism: Homo sapiens
Source: DSigDB
Evidence: expression signature from Connectivity Map microarrays

Down in MCF7 cells (2):
RPL37A H1-3

Up in MCF7 cells (1):
APP

Down in PC3 cells (5):
CYP1B1 OTULINL PEG10 THBS1 TIPARP
